Organism: Homo sapiens
Source: Enrichr library RNAseq Automatic GEO Signatures Human
Set type: genes differentially expressed between conditions of a GEO RNA-seq study

Up-regulated or higher (250):
ABCG4, ACAD11, ACADVL, ADAMTS1, ADAMTS14, AHSA2P, AL136097.1, AL365181.1, ALX1, AMHR2, AMZ2P1, ANKRD13C-DT, ANKRD20A19P, ANKRD23, ANKRD37, AP000304.12, AP000347.2, AP000347.4, APBB3, ARHGEF25, ARSK, ASAH2B, ATP5PDP4, B3GAT2, BBS2,
BDH2, BDNF, BORCS8-MEF2B, BRCC3P1, BTG3, C1S, C22orf15, C3orf18, C5orf15, C7, CAMTA1, CCDC121, CCL20, CCL7, CCNL1, CCNL2, CD83, CDK5RAP3, CEP19, CERS4, CES3, CFAP36, CH17-5A7.1, CH507-42P11.8, CHKB,
CHRNB1, CHRNE, CIMIP5, CLHC1, CMB9-22P13.1, CPT1B, CREBZF, CRX, CTD-2545G14.7, CXCL2, CXCL3, CYGB, DCP1B, DNAAF11, DNAJB1, DNAJB2, DNAJC12, DNALI1, DNASE1L3, DNPEP, DORIP1, DPY19L2P4, DUSP1, EFCAB6, EFCAB7,
EFNA4, EFS, EVX2, FAM161A, FAM187A, FBXW10, FKBP7, FOS, FOSB, FSTL3, FTH1P16, GALT, GBA1LP, GFRA3, GOLGA8A, GPR162, GPRASP1, GPX2, GPX7, GREM2, GSTM2, GTF2IP1, H1-0, H4C15, HES1,
HIBADH, HNRNPLP2, HOGA1, HOXB13, HOXD10, HOXD11, HOXD13, HOXD8, HSD17B13, HSPA1A, HTR3B, IFI27L2, IFT27, IGF1, IKZF3, IL11RA, IQCC, IQUB, JUNB, KCNJ8, KIAA0753, KLHL14, KLHL20, LIF, LPIN3,
LRRC4C, LRRC75B, LYSMD1, MAGEF1, MAGEH1, MAN1A1, MATCAP1, MEX3A, MFAP2, MRAS, MS4A10, MTERF2, NBPF2P, NDN, NDUFB4P11, NEIL2, NFATC4, NFKBIA, NFKBIZ, NGRN, NKIRAS1, NOTCH2NLA, NPIPA2, NPIPA7, NPIPP1,
NR2C1, NREP, NUS1P1, OR11A1, OTUD7A, P2RY1, P3H4, PCED1A, PDE6C, PI4KAP1, PIANP, PKD2L2, POMGNT1, PPIC, PPP1R15A, PPP5D1P, PRCD, PRRT1, PRSS27, PTGDS, PTGFR, PTGS2, PVRIG, PYROXD2, RAB28,
RAB3A, RAB3IL1, RASL11A, RCN2, RGS2, RGS9, RHOBTB1, RP11-229P13.2, RP11-235E17.2, RP11-313P13.4, RP11-428G5.7, RP11-497H16.5, RP11-89K11.1, RP11-9J18.1, RP5-1021I20.4, RPL7AP10, SAMD15, SCPEP1, SEC14L2, SEC31B, SERF1B, SIK1, SIRT2, SLC10A1, SLC22A17,
SLC45A3, SNAPC3, SNX32, SOCS5P4, SPACA6, SPATA6L, SPATA7, SPDYE5, TAS2R31, TCEAL8, TIGD1, TMEM108, TMEM234, TMEM237, TMEM67, TNF, TNFAIP2, TRH, TRPC3, TSNAXIP1, TSPYL4, TTC33, TTLL1, UBE2E3, UBXN11,
UNC119, UPF3A, URAHP, VMP1, VSNL1, VWA5A, XXBAC-B562F10.11, ZBED5, ZBTB22, ZNF177, ZNF248, ZNF251, ZNF300, ZNF311, ZNF34, ZNF345, ZNF415, ZNF418, ZNF460, ZNF559, ZNF577, ZNF711, ZNF738, ZNF781, ZNF782

Down-regulated or lower (250):
DNAJC3, MGRN1, CD163L1, EEF1A1P16, LSS, ACSL4, FAM120C, NUP133, ERC1, NUTM2E, DMXL1, CAND1, NLN, ZXDA, MSMO1, PHACTR4, C5AR1, CKM, VIRMA, ACAT2, ARHGAP25, MAGEA2, MAGEB1, EHMT1, PRKDC,
USP9X, SON, ZC3HAV1, TACC1, SLK, MMP17, CDC20P1, HAUS2, DDX6, VPS13D, GDA, MCPH1, TATDN2P2, SIPA1L3, AMBRA1, ME1, ALS2, CWF19L1, MDN1, PHACTR1, USP34, UTP20, NUP43, NFATC2, USP14,
INO80, PRPF8, POLR1A, PNPLA3, SNURF, SQLE, RPS6KA3, DHCR24, TRIM66, SREBF2, ACACA, DIP2B, ZC3H4, STARD4, SNX19P3, TEX14, IDE, SLC16A7, RP11-762I7.5, SMPD4, FOCAD, PELP1, IQGAP1, RANBP2, ADGRG1,
RPGRIP1, RP11-101E3.5, VCPIP1, HUWE1, ATP11A, GATAD2A, USP24, CLTC, FRYL, ZNF789, GCN1, ARRDC1, PLAA, LMNA, AC009487.6, CDK5RAP2, RCOR1, GTF3C1, MTOR, CTD-2192J16.17, TAF1, ATP2A2, TIMM10B, PBRM1, LPIN1,
EPRS1, HSD17B7, MTRNR2L11, INSIG1, NICN1, SP1, CRNKL1, GNAQ, NPPA, MYH9, DFFA, ZNF407, STYX, COX10, FBXO46, NCOR2, DOHH, ZNF813, AP2B1, DDB1, SLC39A9, MVK, RBM46, CLPB, ETV6,
PLBD2, DYNC1H1, HEATR5A, NNT, HIPK1, SLC22A16, ZNF804A, BCR, FDFT1, P2RY11, TRIP12, NSDHL, RANGAP1, SLU7, RP11-651P23.4, RP11-694I15.7, UTP25, DIAPH1, LIMD1, ZZEF1, TRRAP, SLC7A1, EXOC4, UBE3C, BIRC6,
ACLY, NCOA5, SLC38A12, MVD, CEBPZOS, VCP, AGTPBP1, RP11-478C6.6, DHX29, CYP51A1, YLPM1, UBE4B, NPC1, CLCN6, IP6K1, HMGCS1, CLASP2, WDR37, HSD17B12, AACS, SLC25A1, UBAP2, SCD, EFR3A, ECT2,
MTRNR2L10, TDRD12, STAT1, HMGCR, NRDC, ADIPOR2, PDPR, MAGEB2, RAB3GAP1, SNRNP200, HCFC1, TMEM97, IDI1, FASN, MICAL3, PHF20, STK17B, UPF2, IL17RE, PRR14L, RP11-192H23.4, PPP6R3, RABGAP1L, ZNF778, EEF2K,
NUP98, NCOR1, ACSL3, RP11-177C12.1, PRR5-ARHGAP8, NOMO1, ANKRD17, DOP1B, ATP6V1A, EMBP1, HSD17B7P2, CNOT1, RIMOC1, UGGT1, NNMT, PFKP, HECTD1, MMS22L, THADA, ANKRD11, DHCR7, ECPAS, ARID3B, STAG2, PSME4,
AC093616.4, ADAR, FGD3, MAVS, VPS35L, MYCBP2, FAM156B, PCYT2, PRKAR2A, PIGA, NUP214, MAPRE2, TBX10, HIVEP3, CABIN1, LDLR, EP400, SMG7, WDR7, ARHGAP1, FLNA, ACTR3C, ACTN4, ACER3, TRIM24

Gene list: Hoxa Vasculature Resembles Aorta-Gonad-Mesonephros GSE81074 1
Study: GSE81074
